Gene set: BAX
Species: Homo sapiens
Database: Harmonizome dataset CM4AI KOLF21J CRISPRi Gene Perturbation Atlas
Description: BCL2-associated X protein. The protein encoded by this gene belongs to the BCL2 protein family. BCL2 family members form hetero- or homodimers and act as anti- or pro-apoptotic regulators that are involved in a wide variety of cellular activities. This protein forms a heterodimer with BCL2, and functions as an apoptotic activator. This protein is reported to interact with, and increase the opening of, the mitochondrial voltage-dependent anion channel (VDAC), which leads to the loss in membrane potential and the release of cytochrome c. The expression of this gene is regulated by the tumor suppressor P53 and has been shown to be involved in P53-mediated apoptosis. Multiple alternatively spliced transcript variants, which encode different isoforms, have been reported for this gene. [provided by RefSeq, Jul 2008] (NCBI Entrez Gene Database, 581)
Set type: gene perturbation
Association: gene-gene perturbation associations by differential expression of gene A following perturbation of gene B
Measurement: gene expression by RNA-seq

Increased expression (227):
KCNK9, GPR12, SCGN, SP7, GGN, MEP1A, SLC46A3, PCDH12, FGF16, KCNN4, VWA3B, DRD2, POU2AF1, C9orf57, ITPRID1, SELP, PRH2, GOLGA8R, CTSS, SPATA46, CFHR5, UGT1A9, NTRK1, GLUD2, NTRK2,
PI16, VTN, SCGB3A1, CD14, GJA5, RXFP4, CD93, SLC26A9, GPR55, LAX1, PON1, PCDHB6, TMEM244, SPP2, KCNE4, CRYGC, MMP20, IL2RB, MYO1A, CPLX3, SP5, FAM9B, SFTPB, HCRTR2, SOX14,
GLYAT, DDN, UCP1, SULT1A4, LILRB5, SIGLEC1, TUBB8, ASPG, LOC102724877, OR9H1, OR1C1, SAG, HSPA6, TSPAN8, GPR37L1, UGT2B7, VSIG8, OSTN, SDR16C5, PAPOLB, CYP21A2, H4C14, POU2AF2, PPDPFL, MYOCOS,
H1-6, GPAT3, GBP3, GPX6, GPX5, ZNF683, GDF2, ZAR1L, NHLRC1, MSX2, TMEM235, CATSPER1, ZSWIM2, TUBA3D, OAS2, CD300LG, NKX3-2, SH3TC1, C1QTNF8, LRRC71, CAPN8, GTSF1, PCK1, PLB1, CLDN22,
CDSN, CCR3, PRR4, PLCXD3, STAP1, BTNL3, ITLN1, ZXDA, LPAR5, CARD6, KRT3, TRIM55, AMER3, ACTR3C, EVI2A, PATE2, GLT6D1, KCNJ15, CLCA4, DUOXA1, DMTN, ZMYND15, POF1B, CERKL, OR56A4,
TAS2R50, SOWAHA, EMX2, C11orf16, SPATA3, TCP11X2, APOF, WFIKKN2, OR7G2, HHATL, RORC, NNMT, GPD1, NLRP3, BOD1L2, FGB, TBX1, TG, GALP, PLA2G12B, PENK, EBI3, SOSTDC1, RNASE6, OR5AS1,
FGF8, PCDHAC2, KRTAP5-2, PRPH, ASTL, IL16, PPP1R14D, CD244, ZNF831, GREM1, MSANTD1, UNCX, SERPINC1, COPS4, LRRTM1, MEI1, TUBB2B, HAGHL, CMTM2, SRP72, CAPZA2, TLCD1, PCDH15, FSD1, TGOLN2,
AUTS2, MBD4, BICRA, ALDH1L1, LRRC58, IL18, GLCE, ANKRD44, BCL7A, TRIM39, ERGIC3, CCDC82, ENOSF1, CIAO1, CD1D, MARS2, SLC7A6, ZDHHC3, NCCRP1, GPR78, NPIPB9, TLK2, ZNF846, OR14A2, LDHC,
TMEM215, ATAD2B, ZNF703, KCNN3, ACTG1, IGSF3, MCL1, MPLKIP, VANGL1, LHX1, TAC3, SPSB1, IGF2BP3, PRKAG2, DSTYK, SCIMP, IGSF10, CYS1, PRAP1, YPEL4, ADAM33, PGM5, EGR2, PHF21B, ATP11A,
ZNF483, ACIN1

Decreased expression (129):
- IFT70A (intraflagellar transport 70A)
- IGSF22 (immunoglobulin superfamily member 22)
- LRRTM2 (leucine rich repeat transmembrane neuronal 2)
- CCDC68 (coiled-coil domain containing 68)
- PKD2L1 (polycystin 2 like 1, transient receptor potential cation channel)
- SQLE (squalene epoxidase)
- SLC51B (SLC51 subunit beta)
- TEX19 (testis expressed 19)
- KCNE2 (potassium voltage-gated channel subfamily E regulatory subunit 2)
- BAX (BCL2 associated X, apoptosis regulator)
- UXT (ubiquitously expressed prefoldin like chaperone)
- ASGR2 (asialoglycoprotein receptor 2)
- GAD1 (glutamate decarboxylase 1)
- NRSN1 (neurensin 1)
- ICAM5 (intercellular adhesion molecule 5)
- BMP5 (bone morphogenetic protein 5)
- SDSL (serine dehydratase like)
- LRRC38 (leucine rich repeat containing 38)
- MMP3 (matrix metallopeptidase 3)
- RGPD3 (RANBP2 like and GRIP domain containing 3)
- TRPV3 (transient receptor potential cation channel subfamily V member 3)
- PTGFR (prostaglandin F receptor)
- CCDC198 (coiled-coil domain containing 198)
- CCN5 (cellular communication network factor 5)
- ZNF524 (zinc finger protein 524)
- FRG2C (FSHD region gene 2 family member C)
- APOBEC3H (apolipoprotein B mRNA editing enzyme catalytic subunit 3H)
- CNTN6 (contactin 6)
- SHC4 (SHC adaptor protein 4)
- C1QTNF1 (C1q and TNF related 1)
- SLC9A2 (solute carrier family 9 member A2)
- NXPE1 (neurexophilin and PC-esterase domain family member 1)
- PCDHA3 (protocadherin alpha 3)
- RNF17 (ring finger protein 17)
- ALPK2 (alpha kinase 2)
- RFPL3 (ret finger protein like 3)
- SLITRK1 (SLIT and NTRK like family member 1)
- DQX1 (DEAQ-box RNA dependent ATPase 1)
- RSPH10B2 (radial spoke head 10 homolog B2)
- SERPINB4 (serpin family B member 4)
- DND1 (DND microRNA-mediated repression inhibitor 1)
- C16orf78 (chromosome 16 open reading frame 78)
- AMN (amnion associated transmembrane protein)
- RNF121 (ring finger protein 121)
- AGAP2 (ArfGAP with GTPase domain, ankyrin repeat and PH domain 2)
- RELN (reelin)
- CFP (complement factor properdin)
- CFAP47 (cilia and flagella associated protein 47)
- NLRC5 (NLR family CARD domain containing 5)
- MADCAM1 (mucosal vascular addressin cell adhesion molecule 1)
- TENT5A (terminal nucleotidyltransferase 5A)
- COL7A1 (collagen type VII alpha 1 chain)
- FAM194C (family with sequence similarity 194 member C)
- PLA2G2A (phospholipase A2 group IIA)
- DNAAF2 (dynein axonemal assembly factor 2)
- C9orf40 (chromosome 9 open reading frame 40)
- RHBG (Rh family B glycoprotein)
- MANF (mesencephalic astrocyte derived neurotrophic factor)
- RAB27B (RAB27B, member RAS oncogene family)
- GDAP1L1 (ganglioside induced differentiation associated protein 1 like 1)
- PEX7 (peroxisomal biogenesis factor 7)
- OLFML1 (olfactomedin like 1)
- TECTA (tectorin alpha)
- RSPH1 (radial spoke head component 1)
- SAT2 (spermidine/spermine N1-acetyltransferase family member 2)
- NPIPB2 (nuclear pore complex interacting protein family member B2)
- CSMD3 (CUB and Sushi multiple domains 3)
- CALD1 (caldesmon 1)
- SCRN3 (secernin 3)
- PXDN (peroxidasin)
- NPIPA1 (nuclear pore complex interacting protein family member A1)
- MARCHF6 (membrane associated ring-CH-type finger 6)
- UBA1 (ubiquitin like modifier activating enzyme 1)
- RPP30 (ribonuclease P/MRP subunit p30)
- TRAF4 (TNF receptor associated factor 4)
- PRSS53 (serine protease 53)
- POU2F3 (POU class 2 homeobox 3)
- ARHGEF15 (Rho guanine nucleotide exchange factor 15)
- LIMA1 (LIM domain and actin binding 1)
- STIM1 (stromal interaction molecule 1)
- KCTD2 (potassium channel tetramerization domain containing 2)
- LSR (lipolysis stimulated lipoprotein receptor)
- MCM4 (minichromosome maintenance complex component 4)
- PPP6R3 (protein phosphatase 6 regulatory subunit 3)
- TNS2 (tensin 2)
- FAM229A (family with sequence similarity 229 member A)
- TUB (TUB bipartite transcription factor)
- SEC23IP (SEC23 interacting protein)
- AARSD1 (alanyl-tRNA synthetase domain containing 1)
- ZNF723 (zinc finger protein 723)
- HLA-DPB1 (major histocompatibility complex, class II, DP beta 1)
- TEX14 (testis expressed 14, intercellular bridge forming factor)
- API5 (apoptosis inhibitor 5)
- SLC7A8 (solute carrier family 7 member 8)
- NOTCH2NLA (notch 2 N-terminal like A)
- KLHDC1 (kelch domain containing 1)
- LSAMP (limbic system associated membrane protein)
- NFIA (nuclear factor I A)
- KCNMB3 (potassium calcium-activated channel subfamily M regulatory beta subunit 3)
- C1QBP (complement C1q binding protein)
- MPP1 (MAGUK p55 scaffold protein 1)
- DDX50 (DExD-box helicase 50)
- SRSF7 (serine and arginine rich splicing factor 7)
- TAF6 (TATA-box binding protein associated factor 6)
- ID3 (inhibitor of DNA binding 3)
- ADD2 (adducin 2)
- FOSL2 (FOS like 2, AP-1 transcription factor subunit)
- TRMT61B (tRNA methyltransferase 61B)
- USP20 (ubiquitin specific peptidase 20)
- NAPRT (nicotinate phosphoribosyltransferase)
- FTL (ferritin light chain)
- SHARPIN (SHANK associated RH domain interactor)
- LUC7L (LUC7 like)
- MYO15B (myosin XVB)
- RBMS1 (RNA binding motif single stranded interacting protein 1)
- KLHL2 (kelch like family member 2)
- TSR2 (TSR2 ribosome maturation factor)
- EPCAM (epithelial cell adhesion molecule)
- TEK (TEK receptor tyrosine kinase)
- MRPS17 (mitochondrial ribosomal protein S17)
- IL6ST (interleukin 6 cytokine family signal transducer)
- DAAM2 (dishevelled associated activator of morphogenesis 2)
- ISG20L2 (interferon stimulated exonuclease gene 20 like 2)
- TMEM248 (transmembrane protein 248)
- USP43 (ubiquitin specific peptidase 43)
- SLC71A1 (solute carrier family 71 member 1)
- YY2 (YY2 transcription factor)
- CXCL14 (C-X-C motif chemokine ligand 14)
- PIGB (phosphatidylinositol glycan anchor biosynthesis class B)
